Organism: Homo sapiens
Source: Harmonizome dataset LINCS L1000 CMAP Chemical Perturbation Consensus Signatures
Set type: small molecule perturbation
Association: gene-small molecule associations by differential expression of gene following small molecule perturbation
Measurement: gene expression by L1000 assay

Increased expression (276):
POLG, RNF31, CSK, CES3, CAB39L, LOXL1, GMEB1, SMARCB1, ATP5F1D, NBPF10, GTF2F1, CHIT1, COPE, TKFC, SFXN1, RNF2, LIMD2, KMT2B, MYO9B, MMP15, UBE2O, GSTM2, GSTM1, PRMT2IP, TOMM40,
CBX6, THOP1, PPP6R2, TRAPPC14, PRKCSH, ADAM19, CEBPA, RHBDD3, CARM1, LRRN2, ATP2B2, ARID5A, DEPDC5, SF3A2, HSF1, PYGB, NOC4L, BAZ2A, PRRC2A, CC2D1A, PLA2G2D, ASCC2, BAHCC1, BCL7A, INTS1,
SNAPC4, NPLOC4, ENTPD6, MAP2K2, CDT1, ADISSP, CAPN5, MGAT3, SH2D2A, RPP38, SMG5, HUWE1, VAV1, KANK1, XAB2, R3HCC1, INSR, FURIN, MBD3, SAP30L-AS1, MISP, PTDSS2, ARMC6, MRPL4, FKBP8,
AHCY, TRABD, RAD54L2, SH3GL1, DENND1B, FBXO41, NACC2, MED15, KRI1, KDM5C, RAPGEF1, NCLN, DYRK1B, SHC3, YJU2, POLRMT, DCAF15, ENTREP1, INPP5D, ILF3, SYNGR3, PEX16, ANGPTL4, HMGA1, TNK2,
PES1, LIMK2, GATAD2A, PTK2B, FDXR, TAF10, IPO7, AEBP1, P2RY2, RNF123, E2F4, RUNX3, DZIP1, TMPRSS2, CRHR1, MEGF8, GPX4, KRT19, JMJD4, CNN2, NF2, UBXN6, SH3GLB2, DDB1, CHAF1A,
IDH2, ADAP1, DEAF1, TLN1, MPST, PRPF8, SLC25A10, CIZ1, CCT8, RRAS2, MED16, ECE1, PPP6R1, FUT3, CABIN1, CLIP2, MOK, SH2D3A, PNPLA2, BOP1, ZMAT5, CTSB, AP1B1, PWWP3A, PML,
GGA3, MAP4K1, NOTCH4, ARHGEF18, RANBP3, PCIF1, ZNF446, MAZ, BRD4, ILK, IKBKB, COX5A, TERT, PDLIM7, SGTA, FUT6, FAM53B, MRTFA, REX1BD, NRXN2, LSR, DHX30, TRIP10, RBM15B, XPO7,
WDR6, WDR18, TCEA1, MLF2, RPL36, RBM38, R3HDM4, RNPEPL1, TRAPPC9, SF3B4, DOCK3, PAFAH1B3, SNX27, RHOBTB3, GALK1, TNRC6B, STIMATE, CLPP, VPS13D, LRP3, SUPT5H, DNM2, NUP133, SBF1, GPS1,
NR6A1, OXCT2, SUGP1, PATZ1, TMCC2, JAG2, ZNF506, KRT83, SLC35D1, CNNM3, AATF, MAP1S, CRTC3, CDX1, NOP56, RANGAP1, CLDN8, MYBPC3, PIEZO1, ZC3H4, NOTCH1, IFRD2, USP34, CCDC85B, TPM4,
RNASEL, PPP1CB, ACAP1, PGLS, CACTIN, LARP1, PA2G4, CAD, PIDD1, HARS1, SMG7, PIK3R5, SLC7A1, ECSIT, AEN, LIMK1, SPECC1L, XYLT1, UBR5, MICAL3, IL3RA, SCAMP4, RASGRP1, RRP9, PNPLA6,
EXTL3, FYCO1, RRP1, TXNRD2, GPNMB, SLC16A3, FHOD3, ACOT11, TRIM28, GIPC1, ALDOA, TAF5L, EEF2, BICRA, PIK3R2, FRY, TRIM5, DMTN, LRFN3, FAF2, AP5Z1, RBM42, EIF4G1, ZFP36L1, NUDT18,
XRCC3

Decreased expression (214):
TBC1D19, CHMP3, HSPA1A, TOM1L1, SEPTIN2, TPK1, CLEC2B, PIGK, FASTKD2, BDH2, PIGG, CD34, WDR33, PJA1, PAPSS1, PPA2, ADD3, NDUFA10, RPP30, EZH2, MTO1, ARHGEF5, PDS5A, CBR1, POT1,
MYEF2, TMEM59, UFSP2, ATRAID, KERA, ATP6V0A2, RNF114, KIN, SLC38A6, TRMT61B, SPTLC1, MCUB, INTS12, SCML2, LANCL1, DCAF17, UTP25, RBM48, ERLIN1, HHIPL2, MAGEL2, SEC22A, C1GALT1C1, RNF5, DNAJC24,
TAS2R10, HSP90B2P, FN3KRP, GLYR1, ANAPC13, SNX2, IL11, METTL9, DYNC1LI1, SERPINI1, GNB1, ATF2, HPF1, STAM, CALML3, TMEFF1, SPAG16, UBE2K, UBR7, BMP5, FAM149B1, CENPQ, AGA, KRCC1, CXCL8,
MLH1, STX6, CHEK2, ALDH1A2, CRBN, ORC4, FSTL4, FBXL4, PELO, OSER1, MDH1, RIOK2, TNFAIP3, GTF3C3, HFE, BBS9, PIK3C3, GNG11, CD302, EXOC7, GCA, ASB9, SECISBP2, SOX11, TNFAIP8,
HOXA2, DR1, PPID, TFPI, VAMP3, BST1, RPP40, ISCU, ANKRD40, ARL5A, NCK1, RHEBP1, MSL3, GUF1, BHLHE40, SGCB, VPS8, HAUS3, SCFD1, BTN2A1, NFS1, MNAT1, GMFG, COX7A2, QSER1,
SLC35A3, AGAP1, ZKSCAN3, TSC22D1, KIF2A, CCNH, FEZ2, BRIX1, CYTL1, ANKRD55, ECI2, CACYBP, CTSC, CHMP2A, NFE2L3, GNS, NPY5R, PCCB, UQCRC2, TCF12, STX18, DBR1, MCM2, ITGB5, DTYMK,
ITM2A, SEM1, CENPI, PPWD1, PPIH, UBB, MSH3, TFG, TRIP4, CDR2, MTRF1, IFT25, RAB11A, ZNF770, CCDC59, RPAP3, ANAPC5, BTG2-DT, CTAGE9, PTGFR, NMRK1, STK25, SDR39U1, PPBP, VKORC1,
BAG4, PPP2R5A, TRAPPC4, TXNDC15, MRPS22, MYLIP, TRMT2B, TBXT, CLEC4A, TMA16, MAP3K7, GLT8D2, RFC1, BTN3A2, RAB28, ZNF175, DTWD1, EHHADH, HDAC2, MANEA, HEXB, NECAP1, KLHDC10, BET1, TGDS,
TRMT5, GLT8D1, JMJD1C, ACTA1, PDK1, DDX50, PRPS1, MSANTD2, TAC1, UNC50, PITX2, GCFC2, RAE1, OLFML3

Set: BRD-K64353470
